Gene set: LJP007 HEPG2 24H-AST1306-10
Species: Homo sapiens
Database: Enrichr library LINCS L1000 Chem Pert
Set type: genes differentially expressed after treatment with a drug or compound
Resource: https://clue.io/

Up-regulated or higher (61):
CXCL8, MAP4K4, SULT1C2, FTH1, HMOX1, EPHX1, SH3BGRL, SCNN1A, CBS, ACKR3, LAMP2, SLC39A14, AKR1C3, DDIT4, OLFM4, TP53, SHTN1, BCL6, HMGCS1, IVNS1ABP, ALDOC, RAB4A, ALDH6A1, BHLHE41, HBB,
CTSD, NUPR1, ABHD4, GALNT12, TMT1A, MDK, CCNB1IP1, HSPA1A, PHGDH, SQSTM1, HMGCS2, SERINC5, AKR1C1, AK4, MAPT, NQO1, PLPP3, RPL31, HLA-DQA1, AGT, CLC, SPP1, UGT2B28, GSN, EMX2,
MTHFD2, CYP1B1, ARG1, GPR137B, FCGBP, AKR1C2, DEFB1, MINDY1, SGK1, SOX9, FZD5

Down-regulated or lower (45):
- ADGRG2 (adhesion G protein-coupled receptor G2)
- AMIGO2 (adhesion molecule with Ig like domain 2)
- AREG (amphiregulin)
- BIRC5 (baculoviral IAP repeat containing 5)
- C1orf116 (chromosome 1 open reading frame 116)
- CADM1 (cell adhesion molecule 1)
- CCNA2 (cyclin A2)
- CCNB2 (cyclin B2)
- CDK1 (cyclin dependent kinase 1)
- DCN (decorin)
- FOSL1 (FOS like 1, AP-1 transcription factor subunit)
- HOPX (HOP homeobox)
- IER3 (immediate early response 3)
- IGFBP7 (insulin like growth factor binding protein 7)
- IGHM (immunoglobulin heavy constant mu)
- IGLV3-19 (immunoglobulin lambda variable 3-19)
- KIF20A (kinesin family member 20A)
- LDHB (lactate dehydrogenase B)
- LUM (lumican)
- ME2 (malic enzyme 2)
- MELK (maternal embryonic leucine zipper kinase)
- MXRA7 (matrix remodeling associated 7)
- NFIB (nuclear factor I B)
- NME4 (NME/NM23 nucleoside diphosphate kinase 4)
- NPY (neuropeptide Y)
- NTS (neurotensin)
- P3H2 (prolyl 3-hydroxylase 2)
- PLK1 (polo like kinase 1)
- POLE2 (DNA polymerase epsilon 2, accessory subunit)
- PRC1 (protein regulator of cytokinesis 1)
- SFN (stratifin)
- SKIC8 (SKI8 subunit of superkiller complex)
- SLN (sarcolipin)
- SOX4 (SRY-box transcription factor 4)
- STMN1 (stathmin 1)
- TACSTD2 (tumor associated calcium signal transducer 2)
- TAGLN (transgelin)
- TCL1A (TCL1 family AKT coactivator A)
- TFPI2 (tissue factor pathway inhibitor 2)
- TM4SF1 (transmembrane 4 L six family member 1)
- TNNT1 (troponin T1, slow skeletal type)
- TOP2A (DNA topoisomerase II alpha)
- UBE2C (ubiquitin conjugating enzyme E2 C)
- UPP1 (uridine phosphorylase 1)
- ZBTB20 (zinc finger and BTB domain containing 20)
